# CPC009 HEPG2 6H-BRD-K36038115-10.0

Organism: Homo sapiens
Source: Enrichr library LINCS L1000 Chem Pert
Set type: genes differentially expressed after treatment with a drug or compound
Resource: https://clue.io/

Up-regulated or higher (49):
CCNB2, ADAM17, CHD3, AP1M2, USP15, LOXL1, LARP1, BAG3, APOBEC3G, CEP76, ADRA1A, HNF4A, EXOSC4, CLEC1B, NRG1, KDELR2, ALDH9A1, ABCA1, LCN2, CD47, BNC2, TBC1D1, MYO1F, IL13RA1, PLEKHH3,
ANKRA2, SMAD3, IFRD1, ATP8B2, FRMPD4, APBB2, G6PC2, ALDOA, CDHR1, ACAA2, HEBP1, B3GALT1, CIB2, IGHM, ERLIN1, EPS8L1, TP53BP2, CYCS, ULK2, ASB4, BBIP1, USP14, AMZ2, NUDT7

Down-regulated or lower (57):
- ANXA11 (annexin A11)
- ZNHIT6 (zinc finger HIT-type containing 6)
- GFAP (glial fibrillary acidic protein)
- ZNHIT2 (zinc finger HIT-type containing 2)
- DDX19A (DEAD-box helicase 19A)
- BAHD1 (bromo adjacent homology domain containing 1)
- DHRS2 (dehydrogenase/reductase 2)
- KCNK10 (potassium two pore domain channel subfamily K member 10)
- B9D2 (B9 domain containing 2)
- CXCR3 (C-X-C motif chemokine receptor 3)
- C1D (C1D nuclear receptor corepressor)
- LILRB3 (leukocyte immunoglobulin like receptor B3)
- ZYX (zyxin)
- ELN (elastin)
- WNT6 (Wnt family member 6)
- ZZEF1 (zinc finger ZZ-type and EF-hand domain containing 1)
- ZNF83 (zinc finger protein 83)
- APEH (acylaminoacyl-peptide hydrolase)
- BBIP1 (BBSome interacting protein 1)
- CYB5B (cytochrome b5 type B)
- GGA2 (golgi associated, gamma adaptin ear containing, ARF binding protein 2)
- NPM1 (nucleophosmin 1)
- ACADL (acyl-CoA dehydrogenase long chain)
- GOLGB1 (golgin B1)
- ATP9A (ATPase phospholipid transporting 9A)
- LDLRAP1 (low density lipoprotein receptor adaptor protein 1)
- BABAM2 (BRISC and BRCA1 A complex member 2)
- CD53 (CD53 molecule)
- IL17RC (interleukin 17 receptor C)
- NPY (neuropeptide Y)
- ATP2B1 (ATPase plasma membrane Ca2+ transporting 1)
- ZNHIT1 (zinc finger HIT-type containing 1)
- PRB1 (proline rich protein BstNI subfamily 1)
- CLCNKB (chloride voltage-gated channel Kb)
- ZSCAN16 (zinc finger and SCAN domain containing 16)
- AFF1 (ALF transcription elongation factor 1)
- LRFN4 (leucine rich repeat and fibronectin type III domain containing 4)
- B4GALT1 (beta-1,4-galactosyltransferase 1)
- ANK2 (ankyrin 2)
- ZSCAN12 (zinc finger and SCAN domain containing 12)
- IGFBP1 (insulin like growth factor binding protein 1)
- ZNF79 (zinc finger protein 79)
- ZNF862 (zinc finger protein 862)
- DSCR4 (Down syndrome critical region 4)
- GPRASP3 (G protein-coupled receptor associated sorting protein family member 3)
- STAMBP (STAM binding protein)
- BCAR3 (BCAR3 adaptor protein, NSP family member)
- ATXN1 (ataxin 1)
- LRRC41 (leucine rich repeat containing 41)
- GALNT3 (polypeptide N-acetylgalactosaminyltransferase 3)
- ABHD5 (abhydrolase domain containing 5, lysophosphatidic acid acyltransferase)
- RAD9A (RAD9 checkpoint clamp component A)
- NRG1 (neuregulin 1)
- ZPBP (zona pellucida binding protein)
- ADGRB1 (adhesion G protein-coupled receptor B1)
- ARTN (artemin)
- ZRSR2 (zinc finger CCCH-type, RNA binding motif and serine/arginine rich 2)
